Organism: Homo sapiens
Source: Enrichr library L1000 Kinase and GPCR Perturbations
Set type: genes differentially expressed after knockdown, knockout, mutation or overexpression of the named gene
Resource: https://clue.io/

Up-regulated or higher (300):
AANAT, ABCC10, ACOT11, ACVR1B, ADAM18, AKAP1, AKAP8L, AP4E1, APBB3, ARHGEF4, ARL4D, ASMT, ASMTL-AS1, ATP1B4, ATP2B3, ATP8B3, ATRX, AVPR1A, AZGP1P1, BLZF1, BMAL1, BMP8B, BTBD7, BTC, BTRC,
C5AR2, CA3, CABP2, CBFA2T2, CCDC33, CCDC81, CD101, CDADC1, CDHR5, CEACAM4, CEP104, CEP290, CFAP74, CHD7, CHRNB3, CHRNB4, CNR1, COL9A2, CPLX2, CRACDL, CRYBA1, CRYBA2, CUL4A, CYLD, CYP4F2,
DBP, DDR1-DT, DDX49, DGKE, DHODH, DHX34, DNAJC15, DOP1A, DSC3, DUOX2, DYRK2, ECI1, EDA, ELOVL5, ENOX2, ENTPD7, EPB41L4A, EPB41L4A-DT, EPHA5, EPS15L1, EVI5, FAM106A, FAM174B, FAM204A, FAM20B,
FASTKD4, FCAR, FCGR1A, FKRP, FLAD1, FRMPD1, FTSJ3, GAN, GARNL3, GHRH, GJB5, GLE1, GLRA3, GNAT1, GNAT2, GNRHR, GOLGA6A, GP5, GPER1, GPX5, GRB2, GRM8, GTPBP10, HCG4B, HES2,
HEXA-AS1, HHEX, HLX, HRH4, HS3ST3B1, IDI2-AS1, IFNA10, IFNA2, IKZF1, IL10, IL3, IL5RA, IL9R, IMPG2, ITGB1BP2, JPH2, KCNA4, KCNB2, KCNIP2, KCNN3, KHDC1L, KIAA1661, KIF25-AS1, KIR3DS1, KRT37,
KRTAP1-3, KRTAP2-4, KRTAP4-7, L3MBTL1, LAMB4, LARP7, LINC00474, LOC100127886, LOC100130331, LOC100130741, LOC100508797, LOC284244, LOC647070, LRRC19, LRRC3, LTF, LY6G6E, MAGEB4, MAU2, MBTD1, MCFD2, MED14, MGC2889, MLLT10, MLNR,
MMP27, MORC2, MPL, MRM1, MROH9, MRPL41, MSH4, MST1L, MTMR10, MYB, MYOM1, MYT1, NABP1, NAG18, NEU2, NFKB2, NPBWR2, NPHP1, NPY2R, NR2C1, NR6A1, NRAP, NRDE2, NTN3, NUDT7,
NUFIP1, NUSAP1, OR12D3, OR1E1, OR2B2, OR2J2, OR3A1, OR7E19P, OR7E24, OTOF, PACC1, PADI4, PCDH11X, PCDHGA11, PDE6H, PEX16, PGRMC2, PI4K2A, PIEZO1, PLA2G2F, PLEKHF2, PLSCR2, POLR3E, POU4F3, PPIP5K1,
PPP4R4, PPY2P, PRDM9, PRKAA2, PRLR, PSG1, PSTPIP2, PTTG2, RAD52, RAPGEF3, RAVER2, RBFA, RBMY2FP, RECK, RGS19, RGS6, RNF2, RNF208, RPL18, RPL5, RPL8, RPL9, RPS15, RPS16, RPS20,
RPS24, RREB1, RTF2, RXFP3, S1PR2, SARS2, SCIN, SIRT7, SLC23A2, SLC25A30, SLC4A5, SLC52A1, SLC6A2, SMPX, SNX16, STK38, SUGP1, SYCE1L, SYF2, SYT12, TAS2R10, TAS2R13, TAS2R14, TAS2R8, TBX6,
TCL6, TFCP2, TIMM44, TIMM8A, TLR4, TMC7, TMEM144, TMEM238L, TMEM94, TNFSF15, TNP2, TP63, TPT1, TRAF6, TREM1, TRIM58, TRMT1, TRPC5, TRPM3, TSC1, TTBK2, TTC22, UNC5C, UPB1, URB1,
USH2A, USP34, VENTXP1, VN1R1, VPS50, VPS8, WDR73, WNT1, WNT11, WNT3, WRNIP1, XCR1, ZBED4, ZFR2, ZMAT5, ZNF132, ZNF234, ZNF343, ZNF471, ZNF695, ZNF696, ZNF74, ZNF81, ZNF816, ZSCAN2

Down-regulated or lower (300):
RPS27, POU3F1, DOCK10, HGC6.3, PRKN, SOCS3, DGKQ, ZWINT, HNRNPR, IL17RC, VPS28, HABP4, LDHB, TAOK2, PKMYT1, RPSA, MAGEC2, PEX10, POU3F4, TRMO, NAA80, MYL12A, CHRNA6, RECQL4, NCAPH2,
GUCA1B, DTX2P1-UPK3BP1-PMS2P11, DTYMK, COLGALT2, RRAGA, SYDE1, SPTLC1, DNM1, DYRK1B, NCKIPSD, RFX2, HNRNPUL2, MMP16, LRRC75B, PSMB6, FBXL8, SMG5, PRORP, PELP1, YIPF2, FSTL4, CXCR6, CDC25C, KLHL22, SEPTIN8,
PLD2, ST3GAL2, STUB1, ANTXR1, KCNAB3, SIGLEC8, CH25H, CACNB3, PIGQ, SCN5A, ACTN4, LOC100507284, CLN6, PIK3R4, KLHDC10, GCA, PSD, RNF121, CGGBP1, DRC4, NF2, CFL1, PGRMC1, EHBP1L1, MTIF2,
PDX1, ITGA10, C1QBP, SPEF1, GEMIN2, ZNF280B, FUZ, ACRV1, GJC1, CRYBB2P1, METTL1, CDKL5, CYTH3, MGAT5, RAB1B, RS1, PPP2R5D, DCLRE1B, KIR3DX1, CYP2U1, CRYGC, FZD8, UTRN, FOXM1, FBXO24,
ARNT, BCL2L2, BORCS6, GPT, RPLP1, PHF7, BRF1, APEX1, EEF1G, CHAD, PSMD9, OGG1, TPI1, PACSIN2, MMP14, TADA3, KRT3, PRKAB1, CEND1, DLEU1, TOP3A, H2AP, SLC13A2, AGFG2, SPCS1,
RPL37, POU6F1, SS18L2, GRB7, LOC100507630, RER1, MTHFR, NDUFA9, HTR5A, SNX7, ASTE1, UTP20, EDA2R, COL13A1, ULBP2, RPL13P5, PRSS1, MMP17, TREX1, PROCR, RPL6, DKFZP434A062, ADAM15, WDHD1, NCAPD3,
PDLIM7, ARL8B, NIPSNAP1, ITPK1, MAP4K2, DPYSL2, PACRG, KDM4D, ALG3, HTR7P1, GPR31, IQSEC1, GDF15, HAUS5, KIF1C, PCDHGA9, MIF, IQSEC2, MADCAM1, PHF24, SMYD5, NAGLU, TSPAN9, PML, SLC5A5,
ATP1B1, SEMA4F, FXYD7, GJA1, TBXAS1, LMNA, KSR1, CCHCR1, PFKL, MBL1P, SPHK2, ADM2, TKT, PLK4, LOC400084, CACNG5, DPF3, TIMELESS, RECQL5, TIMM22, NPM3, OR12D2, PRSS23, UBE2D2, WRAP53,
CMPK1, DMWD, TNFSF12, DNAH2, PSMB5, GPR27, TUBG2, CYP2A7P1, ZNRF4, DBNDD1, KCNK7, COX10, CENPO, GJA8, TUBA4A, SCTR, PHOX2B, ABCC8, ABCB8, NDEL1, ENDOU, KCNC3, FBXO41, CRYBB2, MEPE,
RPL30, SLC7A8, CPAP, C1QL1, E2F1, NLGN3, PSPC1, RPN1, HKDC1, PTPA, PHB2, LINC01565, PDE6G, PLPPR2, IDH1, ADM, AK2, ZNF197, NUP107, PLA2G6, C16orf95, TES, NIF3L1, PNMA2, ERN2,
PFN1, CD226, LOC100129648, NSL1, TACC1, CCNB1, OXT, DAB1, ZNF385D, ACADS, LOC80054, CDKL2, PKD2L1, PLCB2, MAP3K10, IGHG1, LIMK1, MYO1C, DNPEP, H2BC15, STOML2, ACTR5, RERE, ZFP37, ASF1B,
PHLDB1, TSKS, PCLAF, SYNGR4, INPPL1, KRT81, SLC16A8, FOXD2, SMNDC1, DCAF15, MELTF, STAMBP, RPL32, HTR1D, SIRT3, FGF16, POLD2, MBNL1, LZTS1, LILRA6, ZNF639, CYLC1, CTDSPL, RAD51AP1, UCP3

Gene set: RET knockdown 96h A549
